Organism: Homo sapiens
Source: Harmonizome dataset LINCS L1000 CMAP Signatures of Differentially Expressed Genes for Small Molecules
Set type: small molecule perturbation
Association: gene-small molecule associations by differential expression of gene following small molecule perturbation
Measurement: gene expression by L1000 assay

Increased expression (45):
- SULT1C2 (sulfotransferase family 1C member 2)
- MDFIC (MyoD family inhibitor domain containing)
- SOX4 (SRY-box transcription factor 4)
- TNFSF10 (TNF superfamily member 10)
- 1060P11.3
- GPX3 (glutathione peroxidase 3)
- BCL6 (BCL6 transcription repressor)
- NPIPB3 (nuclear pore complex interacting protein family member B3)
- CCN2 (cellular communication network factor 2)
- PLTP (phospholipid transfer protein)
- CDH11 (cadherin 11)
- SLC25A6 (solute carrier family 25 member 6)
- CALML5 (calmodulin like 5)
- KDM3A (lysine demethylase 3A)
- FST (follistatin)
- ALDH1A3 (aldehyde dehydrogenase 1 family member A3)
- CA12 (carbonic anhydrase 12)
- ID4 (inhibitor of DNA binding 4)
- MTSS1 (MTSS I-BAR domain containing 1)
- LTF (lactotransferrin)
- SATB1 (SATB homeobox 1)
- JCHAIN (joining chain of multimeric IgA and IgM)
- TM4SF1 (transmembrane 4 L six family member 1)
- PTN (pleiotrophin)
- CEBPD (CCAAT enhancer binding protein delta)
- GOLGA8A (golgin A8 family member A)
- GUSBP3 (GUSB pseudogene 3)
- CITED2 (Cbp/p300 interacting transactivator with ED-rich tail 2)
- TENT5A (terminal nucleotidyltransferase 5A)
- SMAD3 (SMAD family member 3)
- CYP1B1 (cytochrome P450 family 1 subfamily B member 1)
- PLPP3 (phospholipid phosphatase 3)
- JUN (Jun proto-oncogene, AP-1 transcription factor subunit)
- CHRDL1 (chordin like 1)
- MDK (midkine)
- KRT19 (keratin 19)
- GOLGA8B (golgin A8 family member B)
- EGR1 (early growth response 1)
- SYT1 (synaptotagmin 1)
- ASCL1 (achaete-scute family bHLH transcription factor 1)
- AKAP12 (A-kinase anchoring protein 12)
- CST3 (cystatin C)
- GULP1 (GULP PTB domain containing engulfment adaptor 1)
- LXN (latexin)
- RORA (RAR related orphan receptor A)

Decreased expression (38):
AGTR1, ALDH1A2, AQP1, BCHE, CCL2, CCND1, CD44, CD69, CDC25A, CXCL8, DDIT4, EMP1, F3, GBP1, GREM1, HSPA1A, LAMA3, LAPTM5, LSM5, MAGEA12, MAGEA3, MAGEA6, MSRB2, NMU, NTRK2,
OLR1, PCP4, PHLDA2, RGCC, RGS1, RTN1, S100A2, SCNN1A, SKP2, SLC39A8, SLPI, SPP1, ZFP36L1

Gene list: BRD-A18328003_GDC-0980_HS578T_3_h_1.11_um
